Organism: Homo sapiens
Source: Enrichr library LINCS L1000 Chem Pert
Set type: genes differentially expressed after treatment with a drug or compound
Resource: https://clue.io/

Up-regulated or higher (146):
- TCP10L (t-complex 10 like)
- NR4A3 (nuclear receptor subfamily 4 group A member 3)
- ABI2 (abl interactor 2)
- NR3C1 (nuclear receptor subfamily 3 group C member 1)
- NEU2 (neuraminidase 2)
- LOC145678
- DERA (deoxyribose-phosphate aldolase)
- ALG8 (ALG8 alpha-1,3-glucosyltransferase)
- NRG1 (neuregulin 1)
- REG1CP (regenerating family member 1 gamma, pseudogene)
- IL16 (interleukin 16)
- PHGDH (phosphoglycerate dehydrogenase)
- PTK2B (protein tyrosine kinase 2 beta)
- DYRK1B (dual specificity tyrosine phosphorylation regulated kinase 1B)
- FLJ42627 (uncharacterized LOC645644)
- LOC220594
- CTNND2 (catenin delta 2)
- NPHS2 (NPHS2 stomatin family member, podocin)
- CLIP1 (CAP-Gly domain containing linker protein 1)
- ABCA4 (ATP binding cassette subfamily A member 4)
- HSP90B1 (heat shock protein 90 beta family member 1)
- RELB (RELB proto-oncogene, NF-kB subunit)
- ANKRD12 (ankyrin repeat domain 12)
- DCAF11 (DDB1 and CUL4 associated factor 11)
- PRPSAP2 (phosphoribosyl pyrophosphate synthetase associated protein 2)
- FBXL12 (F-box and leucine rich repeat protein 12)
- ABCC6 (ATP binding cassette subfamily C member 6)
- CASC3 (CASC3 exon junction complex subunit)
- PTMA (prothymosin alpha)
- MARS1 (methionyl-tRNA synthetase 1)
- EIF1AX (eukaryotic translation initiation factor 1A X-linked)
- NTRK2 (neurotrophic receptor tyrosine kinase 2)
- DSG2 (desmoglein 2)
- ANK1 (ankyrin 1)
- ATP2B3 (ATPase plasma membrane Ca2+ transporting 3)
- FOXC2 (forkhead box C2)
- POU5F1P4 (POU class 5 homeobox 1 pseudogene 4)
- PPP1R17 (protein phosphatase 1 regulatory subunit 17)
- CDC42EP1 (CDC42 effector protein 1)
- MELK (maternal embryonic leucine zipper kinase)
- CASKIN2 (CASK interacting protein 2)
- ISYNA1 (inositol-3-phosphate synthase 1)
- NPTN (neuroplastin)
- GPR161 (G protein-coupled receptor 161)
- DVL1 (dishevelled segment polarity protein 1)
- AAMDC (adipogenesis associated Mth938 domain containing)
- EOLA1 (endothelium and lymphocyte associated ASCH domain 1)
- ARHGAP19 (Rho GTPase activating protein 19)
- KRT4 (keratin 4)
- AK2 (adenylate kinase 2)
- CD44 (CD44 molecule (IN blood group))
- CALCRL (calcitonin receptor like receptor)
- EP300 (EP300 lysine acetyltransferase)
- DTNA (dystrobrevin alpha)
- EDA (ectodysplasin A)
- KIF18B (kinesin family member 18B)
- RHOV (ras homolog family member V)
- CRTC1 (CREB regulated transcription coactivator 1)
- CAPN1 (calpain 1)
- NPM1 (nucleophosmin 1)
- FBXO24 (F-box protein 24)
- HNF4G (hepatocyte nuclear factor 4 gamma)
- ADH5 (alcohol dehydrogenase 5 (class III), chi polypeptide)
- ATAD2 (ATPase family AAA domain containing 2)
- KHDRBS1 (KH RNA binding domain containing, signal transduction associated 1)
- NSMAF (neutral sphingomyelinase activation associated factor)
- CPD (carboxypeptidase D)
- AP2S1 (adaptor related protein complex 2 subunit sigma 1)
- C5 (complement C5)
- IL17RC (interleukin 17 receptor C)
- TANK (TRAF family member associated NFKB activator)
- CTF1 (cardiotrophin 1)
- NOTCH1 (notch receptor 1)
- LONP2 (lon peptidase 2, peroxisomal)
- BIRC2 (baculoviral IAP repeat containing 2)
- UBE2C (ubiquitin conjugating enzyme E2 C)
- CMAS (cytidine monophosphate N-acetylneuraminic acid synthetase)
- TCP11L1 (t-complex 11 like 1)
- HIGD2A (HIG1 hypoxia inducible domain family member 2A)
- NPTX1 (neuronal pentraxin 1)
- SLC2A6 (solute carrier family 2 member 6)
- DDX28 (DEAD-box helicase 28)
- HSPH1 (heat shock protein family H (Hsp110) member 1)
- GPR107 (G protein-coupled receptor 107)
- CR2 (complement C3d receptor 2)
- GAPDH (glyceraldehyde-3-phosphate dehydrogenase)
- IDUA (alpha-L-iduronidase)
- CSF3R (colony stimulating factor 3 receptor)
- COL1A1 (collagen type I alpha 1 chain)
- HLF (HLF transcription factor, PAR bZIP family member)
- TADA3 (transcriptional adaptor 3)
- CCR9 (C-C motif chemokine receptor 9)
- TLCD3A (TLC domain containing 3A)
- KLHL26 (kelch like family member 26)
- NREP (neuronal regeneration related protein)
- HIGD1B (HIG1 hypoxia inducible domain family member 1B)
- CBX4 (chromobox 4)
- LMX1B (LIM homeobox transcription factor 1 beta)
- CEP76 (centrosomal protein 76)
- GUCY1B2 (guanylate cyclase 1 soluble subunit beta 2 (pseudogene))
- CCL25 (C-C motif chemokine ligand 25)
- ARHGEF3 (Rho guanine nucleotide exchange factor 3)
- KIF15 (kinesin family member 15)
- C2CD2L (C2CD2 like)
- GRN (granulin precursor)
- CDH3 (cadherin 3)
- TBC1D1 (TBC1 domain family member 1)
- GZMK (granzyme K)
- DTL (denticleless E3 ubiquitin protein ligase adapter)
- GPC1 (glypican 1)
- PAX4 (paired box 4)
- EDDM3B (epididymal protein 3B)
- PLCE1 (phospholipase C epsilon 1)
- GJB3 (gap junction protein beta 3)
- GUCY1B1 (guanylate cyclase 1 soluble subunit beta 1)
- BSPRY (B-box and SPRY domain containing)
- ALDH3A2 (aldehyde dehydrogenase 3 family member A2)
- ZNF586 (zinc finger protein 586)
- APOE (apolipoprotein E)
- ATP6V0A1 (ATPase H+ transporting V0 subunit a1)
- LSM14A (LSM14A mRNA processing body assembly factor)
- IFT122 (intraflagellar transport 122)
- SIRT3 (sirtuin 3)
- CORO1A (coronin 1A)
- CRYGB (crystallin gamma B)
- PRDM5 (PR/SET domain 5)
- CAPN10 (calpain 10)
- HOMER2 (homer scaffold protein 2)
- ZNF83 (zinc finger protein 83)
- HAVCR1 (hepatitis A virus cellular receptor 1)
- FZD9 (frizzled class receptor 9)
- ZC3H7B (zinc finger CCCH-type containing 7B)
- NPHS1 (NPHS1 adhesion molecule, nephrin)
- ANO10 (anoctamin 10)
- DGAT1 (diacylglycerol O-acyltransferase 1)
- ANAPC13 (anaphase promoting complex subunit 13)
- HK2 (hexokinase 2)
- NPY (neuropeptide Y)
- CRYGC (crystallin gamma C)
- CD93 (CD93 molecule)
- LAP3 (leucine aminopeptidase 3)
- DICER1 (dicer 1, ribonuclease III)
- BTN3A3 (butyrophilin subfamily 3 member A3)
- ZNF10 (zinc finger protein 10)
- GTF2H3 (general transcription factor IIH subunit 3)
- HSD17B11 (hydroxysteroid 17-beta dehydrogenase 11)

Down-regulated or lower (104):
ABCE1, ABCG1, ACAT1, ACOT7, AICDA, ALDH6A1, ALX4, APBA2, APPBP2, ARID3B, ARPC2, ARRB2, ASAH1, ASS1, ATP5MJ, ATP6V1D, ATP9A, ATXN7L1, BABAM2, BGN, BID, BLMH, BTC, C2, CACNA1I,
CACNB1, CALM1, CAPNS1, CAPRIN1, CAPRIN2, CASKIN2, CBR3, CBX8, CCL18, CEBPB, CHD7, CHRNB1, CHTOP, CISD1, CMA1, CNPPD1, COMT, COPB2, COX10, CPNE6, CPS1, CPS1-IT1, CRYZ, CSH1, CTSD,
CYP7B1, DAAM2, DCAF16, DCAF8, DDX3X, DPP6, EED, EFHD1, EGFR, ESS2, EVA1B, EXOC2, FBN2, FERMT2, FOXK2, FRMD8, FYN, GAB2, GGA1, GNAT1, GNG12, GNL3L, GPR135, GTF2E2, HADHB,
HAND2, HFE, HIKESHI, HOXD10, INPP1, KDELR2, KIF14, KRT8P12, LPGAT1, MAPKAPK2, MRPL19, NUP188, NUS1P3, PAPPA2, PDE4DIP, PFKL, POP4, RAI14, RECK, RNMT, RTN2, SIRAL2, SLC27A3, SMNDC1, STAT5B,
TOP2A, TWF2, UBE2J1, ZNF274

Gene set: CPC014 HA1E 6H-t5212475-10.0
